Organism: Rattus norvegicus
Source: Enrichr library TG GATES 2020 (part 2 of 2)
Set type: genes differentially expressed in rat or human cells and tissues after a compound
Resource: https://toxico.nibiohn.go.jp/english/

Genes, continued:
Mmp14, Mmp2, Mmut, MOBQ4, Mok, Mospd3, Mpc1, Mpeg1, Mphosph10, Mphosph6, Mplkip, Mpv17l, Mpv17l2, Mreg, Mrm3, Mro, Mrpl12, Mrpl17, Mrpl38, Mrpl45, Mrpl47, Mrpl49, Mrpl53, Mrpl55, Mrpl9,
Mrps18b, Mrps2, Mrps27, Mrps30, Mrps34, Mrps35, Mrps7, Mrs2, Mrto4, Msi2, Msmo1, Msn, Msra, Msrb3, Mss51, Msto1, Mt2, Mta2, Mterf2, Mterf3, Mtf1, Mtf2, Mthfr, Mthfs, Mthfsd,
Mtif2, Mtmr2, Mtmr7, Mtpap, Mtrf1, Mtrf1l, Mtx3, Mvd, Mvk, Mx1, Mx2, Mxra8, Mybbp1a, Mybl1, Mybl2, Mycbp2, Myh10, Myl12a, Myl9, Mylip, Myo1d, Myo5a, Myo5b, Myo6, Myrf,
Mzt1, N4bp1, N4bp2l2, Naa10, Naa15, Naa16, Naa20, Naa30, Naa40, Nadk2, Nae1, Naga, NAIP3, Nap1l1, Nap1l3, Naprt, Nars1, Nat10, Nat8f4, Naxd, Nbn, Ncald, Ncaph, Ncaph2, Ncbp1,
Ncbp3, Ncdn, Nceh1, Ncoa5, Ncor1, Ncor2, Nde1, Ndrg2, Ndrg3, Ndst1, Ndufaf1, Ndufaf4, Nectin2, Nedd4l, Cdk8, Negr1, Nek4, Nek6, Nek9, Nelfb, Neu2, Nfe2, Nfe2l2, Nfia, Nfib,
Nfil3, Nfkbiz, Nfrkb, Nfx1, Ngdn, Nhej1, Nhsl3, Nid2, Nif3l1, Nifk, Nip7, Nipsnap1, Nit2, Nkiras2, Nktr, Ttf1, Nle1, Nln, Nlrc5, Nmd3, Nme3, Nme6, Nmnat1, Nnt, Nob1,
Noc2l, Noc4l, Noct, Nol11, Nol12, Nol3, Nol6, Nol8, Nol9, Nolc1, Nop14, Nop16, Nop2, Nop53, Nop56, Nop58, Nop9, Nopchap1, Nostrin, Notch1, Nox4, Npas2, Npat, Slc66a1, Npl,
Nploc4, Nqo1, Nqo2, Nr1d2, Nr1i3, Nr2c1, Nr2c2ap, Nr3c1, Nrcam, Nrep, Nrg1, Nrxn2, Nsa2, Nsd1, Nsd3, Nsdhl, Nsfl1c, Nsun2, Nsun5, Nt5c3b, Nt5e, Ntmt1, Ntpcr, Nubpl, Nucb1,
Nucb2, Nucleolin, Nudcd2, NUDT10, Nudt13, Nudt14, Nudt4, Nudt5, Nuf2, Nufip1, Nufip2, Numb, Nup153, Nup155, Nup205, Nup35, Nup42, Nup43, Nup54, Nup58, Nup85, Nup93, Nupr1, Nusap1, Nutf2,
Nvl, Nxpe2, Nxt2, Oaf, Oard1, Ociad2, Odc1, Ofd1, Oga, Ogfr, Olr59, Onecut2, Oplah, Opn3, Orc3, Orc4, Orc5, Orc6, Omd, Os9, Osbpl11, Osbpl1a, Osbpl9, Osgepl1, Osgin1,
Osgin2, Ostn, Otc, Otub2, Otud4, Otud6b, Oxnad1, Oxsm, Oxsr1, P2rx7, P2ry14, P2ry2, P4ha1, Pa2g4, Pabpc1, Pabpc1l2a, Pabpc4, Pabpn1, Pacrgl, Pacsin2, Pacsin3, Pafah1b1, Pafah1b2, Paip2, Pak1ip1,
Palmd, Pals1, Pals2, Pam16, Pamr1, Pank3, Pank4, Papola, Papss2, Paqr7, Paqr9, Pard3, Parl, Parp16, Parp9, Parpbp, Parva, Patl1, Pawr, Paxbp1, Paxip1, Pbk, Pbrm1, Pbxip1, Pcbp1,
Pcbp2, Pcca, Pccb, Pcgf6, Pck2, Pclaf, Pcm1, Pcmt1, Pcmtd1, Pcnx4, Pcolce, Pcsk7, Pcsk9, Pdcd11, Pdcd4, Pdcd6ip, Pde12, Pde4dip, Pde7a, Pdf, Pdgfa, Pdhx, Pdia3, Pdia4, Pdia5,
Pdia6, Pdk1, Pdk2, Pdp1, Pdpk1, Pdrg1, Pdss2, Pdzrn3, Pef1, Peli2, Pelo, Pepd, Pes1, Pet100, Pex11a, Pex16, Pex39, Pf4, Pfdn2, Pfdn4, Pfdn6, Pfkfb1, Pgam5, Pgap2, Pgap6,
Pgm1, Pgrmc2, Pgs1, Phb2, Phf20, Phf20l1, Phf23, Phf5a, Phf6, Phgdh, Phlda2, Phlda3, Phlpp1, Phrf1, Phyhd1, Pi4k2b, Pi4kb, Pias3, Pick1, Pigc, Pigk, Pigp, Pigx, Pigy, Pik3ap1,
Pik3c2a, Pik3c2g, Pik3cb, Pim3, Pin1, Pink1, Pinx1, Pip4p2, Pisd, Pithd1, Pitpnc1, Pitpnm1, Pklr, Pkn2, Pkp4, Pla2g12a, Pla2g4a, Pla2g4b, Plaa, Plbd1, Plbd2, Plcb1, Plcb4, Pld1, Plec,
Plekhb1, Plekhh1, Plekhm2, Plg, Plin2, Plin3, Plin5, Plk1, Plk2, Pln, Plpbp, Plpp1, Plpp2, Plpp3, Pls1, Plscr2, Plscr3, Pltp, Plxna2, Plxnb1, Plxnd1, Pm20d1, Pm20d2, Pmm1, Pmm2,
Pmp22, Pms2, Pmvk, Pnisr, Pnkd, Pnkp, Pno1, Pnpla3, Pnpla8, Pnpt1, Pnrc2, Poc5, Podxl, Poglut1, Polb, Pold2, Pold3, Polg2, Polh, Polr1a, Polr1b, Rpa2, Polr1c, Polr1d, Polr1e, Polr1f,
Polr1g, Polr2c, Polr2d, Polr2e, Polr2m, Polr3a, Polr3b, Polr3c, Polr3d, Polr3e, Polr3g, Pon2, Pon3, Pop1, Pop4, Pop7, Popdc2, Pot1, Pou6f1, Ppa2, Ppan, Ppard, Ppcs, Ppdpf, Ppia,
Ppib, Ppid, Ppif, Ppil1, Ppil3, Ppil4, Ppl, Ppm1a, Ppm1h, Ppm1k, Ppm1l, Ppox, Ppp1r11, Ppp1r12a, Ppp1r14a, Ppp1r15b, Ppp1r18, Ppp1r27, Ppp1r3b, Ppp1r8, Ppp2ca, Ppp2cb, Ppp2r2a, Ppp2r2d, Ppp2r3a,
Ppp2r5e, Ppp3r1, Ppp4r2, Ppp4r3a, Ppp4r3b, Ppp5c, Pprc1, Ppt1, Pptc7, Praf2, Prc1, Prcd, Prcp, Prdm10, Prdm15, Prdm2, Prdm4, Prdx4, Prdx6-ps2, Preb, Prelid3b, Prelp, Prex1, Prickle1, Prkaa1,
Prkab1, Prkaca, Prkca, Prkcb, Prkce, Prkn, Prkra, Prkrip1, Prlr, Prmt3, Prmt5, Prmt7, Proc, Prodh1, Pros1, Prpf3, Prpf38a, Prpf38b, Prpf39, Prpf4, Prpf4b, Prps1, Prr14l, Prr3, Prr5,
Prrc2a, Prss23, Prtg, Prune2, Prxl2a, Prxl2b, Psd3, Psen1, Psma1, Psma2, Psma4, Psma5, Psma6, Psma7, Psmb2, Psmb3, Psmb4, Psmb5, Psmb8, Psmb9, Psmc1, Psmc2, Psmc3, Psmc4, Psmc5,
Psmd1, Psmd11, Psmd12, Psmd13, Psmd14, Psmd2, Psmd3, Psmd4, Psmd5, Psmd6, Psmd7, Psmf1, Psmg2, Psmg3, Pspc1, Psph, Pstk, Ptcd1, Ptdss2, Tep1, Pter, Ptges2, Ptges3, Ptgis, Ptgr1,
Ptgr3, Ptgs1, Pth1r, Ptpn11, Ptpn12, Ptpn21, Ptpn23, Ptpn6, Ptprb, Ptprd, Ptprf, Ptprj, Ptprk, Ptprm, Ptprs, Ptrh1, Ptrh2, Pttg1, Pus1, Pus3, Pvr, Pxdc1, Pxdn, Pxmp2, Pycard,
Pygl, Pyroxd2, Qdpr, Qpctl, Qrsl1, Qtman, Qtrt1, R3hcc1l, R3hdm1, R3hdm2, Rab11fip1, Rab11fip4, Rab13, Rab1b, Rab21, Rab24, Rab30, Rab32, Rab38, Rab3gap2, Rab40b, Rab40c, Rab5if, Rab6a, Rabgap1l,
Rabggtb, Rac2, Racgap1, Rad17, Rad23a, Rad23b, Rad50, Rad51b, Rad52, Rae1, Raf1, Ralgapa1, Ralgapb, Ramp2, Ranbp10, Ranbp17, Ranbp2, Ranbp6, Rangrf, Rap2b, Rapgef4, Rarb, Rarres1, Rars1, Rars2,
Rasgrp2, Rasgrp3, Rassf1, Rassf8, Rb1, Rb1cc1, Rbbp5, Rbbp6, Rbbp8, Rbck1, Rbfa, Rbks, Rbl2, Rbm10, Rbm18, Rbm19, Rbm25, Rbm26, Rbm27, Rbm33, Rbm34, Rbm38, Rbm39, Rbm43, Rbm5,
Rbpms, Rbsn, Rcan1, Rcan2, Rcbtb2, Rcc2, Rchy1, Rcn2, Rdh11, Rdh5, Rdx, Relch, Rem2, Reps1, Reps2, Retreg3, Rev3l, Rexo2, Rexo4, Rffl, Rft1, Rfwd3, Rfx7, RGD1564480, Rgp1,
Rgs10, Rgs16, Rgs3, Rhbdd1, Rhbdf1, Rhebl1, Rhob, Rhobtb1, Rhof, Rhot2, Ribc1, Rida, Rif1, Rin2, Riok1, Riok2, Riok3, Riox1, Riox2, Ripk1, Ripply1, Rita1, Rmc1, Rmdn2, Rnase1l2,
Rnase4, Rnaseh2a, Rnaseh2c, Rnasel, Rnd1, Rnd2, Rnf10, Rnf111, Rnf114, Rnf123, Rnf128, Rnf141, Rnf144a, Rnf144b, Rnf168, Rnf169, Rnf170, Rnf19b, Rnf20, Rnf213, Rnf215, Rnf39, Rnf4, Rnf6, Rnls,
Rnmt, Rnpep, Rnps1, Rpa3, Rpap1, Rpap3, Rpf2, Rpl18a, Rpl19, Rpl26l1, Rpl6, Rpl7l1, Rp2, Rpn1, Rpp38, Rpp40, Rprd1a, Rprd1b, Rprm, Rps6ka3, Rps6ka5, Rps6kb1, Rptor, Rpusd4, Rad1,
Rrp1, Rrp12, Rrp15, Rrp1b, Rrp7a, Rrp8, Rrs1, Rsf1, Rsrc1, Rsrc2, Rsrp1, Rsu1, RT1-CE5, RT1-S3, Rtca, Rtcb, Rtel1, Rtn4, Rtn4ip1, Rubcn, Rusf1, Ruvbl1, Rwdd2b, S100a13, S100a9,
S1pr1, Sack1d, Sack1h, Safb, Safb2, Sall1, Sanbr, Sap130, Sapcd2, Saraf, Sars1, Sart1, Sart3, Sash1, Sash3, Sat2, Sbds, Sbno1, Sbno2, Sbspon, Sc5d, Scaf1, Scaf11, Scaper, Scarb2,
Scd, Scfd2, Sclt1, Scn1b, Scnm1, Scnn1a, SCPRO2, Scrib, Scyl2, Scyl3, Sdad1, Sdc1, Sdc2, Sdc4, Sde2, Sdf2l1, Sdha, Sdr42e1, Sds, Sec11c, Sec16b, Sec24b, Sec24c, Sec61a1, Sec61a2,
Sec61b, Sec63, Secisbp2, Sectm1b, Sel1l, Selenop, Sema4g, Senp1, Senp2, Senp3, Sephs2, Serac1, Serp1, Serpina11, Serpina3m, Serpina3n, Serpina4, Serpina6, Serpina7, Serpinb1a, Serpinb6a, Serpind1, Serpine2, Serpinf1, Serpinf2,
Serping1, Serpinh1, Sertad3, Sesn2, Sesn3, Setd2, Setd4, Setd5, Setd7, Setdb1, Setx, Sez6, Sf3a1, Sf3b3, Sf3b5, Sfmbt1, Sfpq, Sfswap, Sfxn4, Sfxn5, Sgcb, Sgta, Sh2b1, Sh2d4a, Sh3bgrl,
Sh3bgrl3, Sh3bp2, Sh3bp5, Sh3gl3, Sh3kbp1, Shank2, Shcbp1, Shf, Shld2, Shpk, Shprh, Shroom2, Siae, Sigirr, Siglecf, Sik2, Sil1, Siral1, Siral2, Ska1, Skap2, Skic8, Slain2, Slc10a1, Slc10a2,
Slc12a4, Slc13a2, Slc13a3, Slc13a4, Slc15a1, Slc15a3, Slc15a4, Slc16a10, Slc16a13, Slc16a6, Slc16a7, Slc17a2, Slc17a3, Slc17a4, Slc17a5, Slc18b1, Slc1a2, Slc20a1, Slc22a17, Slc22a23, Slc22a25, Slc22a5, Slc22a7, Slc22a8, Slc25a13,
Slc25a17, Slc25a20, Slc25a21, Slc25a23, Slc25a28, Slc25a33, Slc25a48, Slc28a2, Slc2a9, Slc31a1, Slc31a2, Slc33a1, Slc35a3, Slc35e1, Slc35e3, Slc35f6, Slc37a4, Slc38a6, Slc39a11, Slc39a4, Slc39a6, Slc39a8, Slc3a2, Ca1, Slc43a1,
Slc43a2, Slc45a3, Slc46a3, Slc48a1, Slc4a1ap, Slc4a4, Slc4a7, Slc5a3, Slc5a6, Slc60a2a, Slc66a3, Slc6a13, Slc6a8, Slc6a9, Slc7a5, Slc7a6os, Slc7a7, Slc9a9, Slco1a1, Slco1a4, Slco1a6, Slco1b2, Slco2a1, Slfn2, Slfn3,
Slfn5, Slk, Sltm, Slu7, Smad5, Smad7, Smagp, Smarca1, Smarca2, Smarca4, Smarcad1, Smarcd2, Smc2, Smc4, Smc5, Smchd1, Smg5, Smg7, Smg8, Smg9, Smim1, Smim14, Smim15, Smim20, Smim24,
Smim26, Smim7, Smlr1, Smn1, Smoc1, Smpd4, Smtn, Smurf2, Smyd3, Smyd5, Snap29, Snapc4, Snapc5, Snd1, Snrnp25, Snrnp48, Snrpa1, Snrpb, Snrpb2, Snx10, Snx15, Snx16, Snx19, Snx2, Snx24,
Socs2, Sod3, Son, Sorbs1, Sorbs2, Xdh, Sorl1, Sowahc, Sox17, Sox4, Sox7, Sp140, Spag5, Sparc, Spata13, Spata7, Spats2l, Spc24, Spc25, Spcs1, Spcs2, Spdl1, Spice1, Spink1, Spns2,
Spon2, Sppl2a, Sppl2b, Spring1, Spryd4, Spryd7, Sptan1, Sptbn2, Sptssa, Sqle, Sqstm1, Srd5a1, Srebf2, Srek1, Srfbp1, Srgap2, Srpk1, Srpk2, Srpra, Srrm1, Srrm2, Srsf11, Srsf4, Srsf6, Srxn1,
Ssh3, Ssr1, Ssr3, St6gal1, St6galnac4, St8sia3, Stab2, Stac3, Stap2, Stard4, Stbd1, Steap3, Steap4, Stip1, Stk11ip, Stk24, Stk4, Stn1, Stra6l, Stt3a, Stt3b, Stx8, Styxl1, Sub1, Suclg2,
Sugct, Sugp1, Sugp2, Sult1a1, Sult1c2a, Sult1c3, Dst, Sun2, Suox, SUPT16, Supt20h, SUPT3, SUPT6, Surf4, Surf6, Swt1, Syf2, Sympk, Syncrip, Synpo, Szt2, Tab1, Tab3, Tacc2, Tacc3,
Taf1, Taf1c, Taf1d, Taf2, Taf4b, Tagln, Taok1, Tardbp, Tars2, Tars3, Tasor2, Tatdn2, Tbc1d13, Tbc1d15, Tbc1d2, Tbc1d31, Tbcd, Tbce, Tbcel, Tbk1, Tbl3, Tbrg4, Tcea3, Tcerg1, Tcf12,
Tcf19, Tcf20, Tchp, Tcirg1, Tcn2, Tcp1, Tcp11l2, TCPM1, Tcta, Tdg, Tdrd3, Tead3, Tef, Tefm, Tek, Tent4b, Tent5a, Tent5c, Terf1, Terf2ip, Tex10, Tex264, Tex30, Tfap4, Tfb1m,
Tfb2m, Tfdp2, Tfe3, Tfpi, Tfpt, Tfrc, Tgfbi, Tgfbrap1, Tgif1, Them4, Them7, Thg1l, Thnsl1, Thnsl2, Thop1, Thrap3, Thrb, Thrsp, Thumpd3, Cd7, Thyn1, Tie1, Timcc, Timm10, Timm10b,
Timm13, Timm17a, Timm21, Timm22, Timm8a1, Timm9, Timp2, Tinagl1, Tinf2, Tiparp, Tjp2, Tk1, Tk2, Tkfc, Tlcd3a, Tle5, Tln2, Tlr8, Tm2d3, Tm7sf2, Tm9sf3, Tm9sf4, Tma16, Tmbim6, Tmbim7,
Tmcc3, Tmed1, Tmed3, Tmem106a, Tmem106b, Tmem120a, Tmem123, Tmem131, Tmem135, Tmem141, Tmem143, Tmem147, Tmem14c, Tmem160, Tmem161b, Tmem163, Tmem164, Tmem176a, Tmem176b, Tmem177, Tmem184c, Tmem185b, Tmem201, Tmem209, Tmem222,
Tmem230, Tmem234, Tmem237, Tmem245, Tmem250, Tmem256, Tmem258, Tmem259, Tmem41a, Tmem43, Tmem47, Tmem59, Tmem62, Tmem68, Tmem69, Tmem82, Tmem86a, Tmem87a, Tmem97, Tmem98, Tmsb4x, Tnfaip1, Tnfaip2, Tnfrsf11b, Tnfrsf12a,
Tnfrsf1a, Tnfsf13, Tnk2, Tnpo2, Tnpo3, Tnrc6a, Tob1, Togaram1, Tom1, Tom1l2, Tom1l3, Tomm20, Tomm5, Tomm70, Top1, Top2a, Tor1a, Tor1b, Tox4, Tp53bp1, Tp53bp2, Tp53i11, Tp53inp1, Tpcn2, Tpm2,
Tpm3, Tpmt, Tpp1, Tppp, Tpr, Tprn, Traf3, Traf3ip2, Traf4, Trafd1, Trappc14, Trappc4, Trappc5, Trappc6a, Trappc8, Trappc9, Trex1, Trhde, Trib1, Trib3, Trim23, Trim3, Trim33, Trim37, Trim39,
Trim41, Trim47, Trim59, Trim65, Triobp, Trip10, Trip11, Trip12, Trip4, Trip6, Trit1, Trmo, Trmt1, Trmt10b, Trmt10c, Trmt1l, Trmt2a, Trmt44, Trmt5, Trmt6, Trmt61a, Trpm7, Trub1, Tsc22d1, Tsc22d2,
Tsen2, Tsen54, Tshz1, Tsku, Tspan13, Tspan18, Tspan6, Tspan7, Tspyl4, Tsr1, Tsr3, Tst, Ttc1, Ttc27, Ttc28, Ttc3, Ttc33, Ttc36, Ttc4, Ttf2, Tti2, Ttk, Ttll10, Ttpa, Ttpal,
Ttyh3, Tuba4a, Tubb4b, Tusc2, Tut1, Twf1, Twnk, Txk, Txlna, Txlng, Txndc11, Txndc5, Txnl1, Txnl4b, Txnrd1, Tyms, Tysnd1, Tyw5, U2af1, U2af1l4, U2surp, Uba3, Uba6, Ubac1, Ubap1,
Ubap2, Ube2c, Ube2e1, Ube2j2, Ube2k, Ube2l6, Ube2n, Ube2o, Ube2t, Ube2v2, Ube3al1, Ube3b, Ube4b, Ubl4a, Ubqln1, Ubr1, Ubr4, Ubr5, Ubxn2a, Ufd1, Ugdh, Ugt2b1, Ugt2b34, Uhrf2, Umps,
Unc45a, Unkl, Upf2, Upf3b, Uqcc4, Urb1, Urb2, Uri1, Urm1, Uroc1, Usf2, Usf3, Usp10, Usp14, Usp15, Usp19, Usp2, Usp20, Usp24, Usp3, Usp32, Usp33, Usp36, Usp37, Usp39,
Usp7, Uspl1, Utp14a, Utp15, Utp18, Utp20, Utp25, Utp3, Utp4, Utp6, Uxt, Vars2, Vav2, Vcf2, Vcpip1, Vdac2, Vegfa, Vegfb, Veph1, Vezt, Vgll4, Vill, Vim, Vipas39, Vipr1,
Vkorc1, Vnn1, Vps13b, Vps13c, Vps36, Vps37a, Vps37b, Vps39, Vps41, Vps45, Vps52, Vps53, Vps8, Vsig10l, Vwa8, Vxn, Wac, Wapl, Washc4, Wasl, Wdcp, Wdfy1, Wdpcp, Wdr12, Wdr26,
Wdr3, Wdr43, Wdr45, Wdr46, Wdr70, Wdr73, Wdr74, Wdr75, Wdtc1, Wfdc1, Whamm, Whr1, Wipf1, Wipi1, Wipi2, Wnk1, Wnt2, Wrap53, Wrn, Wwc3, Wwox, Xab2, Xiap, Xpnpep2, Xpnpep3,
Xpo1, Xpo4, Xpo6, Xpot, Xrcc4, Xrn1, Xrn2, Xtbd1, Xylb, Yars1, Yars2, Ybey, Ybx3, Yeats2, Yeats4, Yipf1, Yju2b, Ylpm1, Ypel5, Yrdc, Ythdc1, Ythdf2, Ywhag, Ywhah, Yy1,
Zbtb1, Zbtb11, Zbtb24, Zbtb40, Zbtb48, Zbtb7b, Zc3h13, Zc3h14, Zc3h15, Zc3h4, Zc3h7b, Zc3h8, Zcchc10, Zcchc9, Zdhhc13, Zdhhc14, Zdhhc17, Zdhhc5, Zdhhc7, Zeb2, Zfand1, Zfand2a, Zfand3, Zfand4, Zfand5,
Zfas1, Zfp142, Zfp143, Zfp202, Zfp219, Zfp236, Zfp280d, Zfp287, Zfp292, Zfp317, Zfp322a, Zfp335, Zfp347, Zfp354a, Zfp385a, Zfp407, Zfp420, Zfp444, Zfp445, Zfp455, Zfp467, Zfp511, Zfp512, Zfp512b, Zfp518a,
Zfp568, Zfp593, Zfp612, Zfp622, Zfp639, Zfp655, Zfp664, Zfp68, Zfp688, Zfp703, ZFP750, Zfp764l1, Zfp770, Zfp771, Zfp772, Zfp780b, Zfp787, ZFP862-PS, Zfp869, Zfp870, Zfp874b, Zfp90, Zfp94, Zfp955a, Zfyve16,
Zfyve21, Zfyve26, Zkscan1, Zkscan5, Zmat3, Zmym1, Zmym2, Zmym4, ZNF346, ZNF436, ZNF638, Znf846, Zng1a, Znhit3, Znhit6, Znrd2, Znrf1, Znrf2, Zpr1, Zranb2, Zrsr2-ps1, Zscan12, Zswim7, Zup1, Zw10,
Zyg11b, Zyx, Zzz3

Gene list: 24hr 2-nitrofluorene
